paclitaxel homo sapiens gpl570 gse19136 chdir
Homo sapiens, Enrichr library Drug Perturbations from GEO 2014

Study: GSE19136
Set type: genes differentially expressed after treatment with a drug or compound
Resource: http://www.ncbi.nlm.nih.gov/geo/

Up-regulated or higher (691):
NDUFB4, SLC36A2, RLF, RAPGEF5, SPOCK1, CDC42BPA, CRIP2, THBS2, RAB13, GCOM1, AKR1C2, RASSF3, PFN2, UQCR10, RPL22, TPT1, COL4A2, ENPP2, NTRK3, ADD1, FRYL, PPIA, TNFRSF1A, PJA2, GAS1,
GLIPR1, RYBP, LHFPL6, SNAPIN, PPDPF, RPL29, ANGPTL2, RPS23, HMOX1, LOC729998, OOSP2, IL1R1, OLFML2B, SYS1-DBNDD2, NR4A3, GEM, COX20, E030019B06RIK, SEC62, RPL31, C1R, SERPING1, MYH11, KANK2, ITGA8,
COL13A1, HLA-A, HSPA1B, HMGCLL1, MAFF, EPAS1, TAF9B, PYGL, OGN, ENO1, RPL13AP5, ZFP36, TRIOBP, RSF1, PSMG2, MAP3K2, DIO2, PGAM1, ZNF395, BNIP3L, CTNNAL1, ADM, ENG, CTSC, ITPRIPL2,
MRPS22, FKBP2, ST13, PIGP, NRDC, ANGPTL4, IGFBP2, NIBAN1, GPX4, SSBP3, H3P6, RASL12, COL1A1, CCN4, RPL35A, SFRP4, H3-3B, AK4, RAP1B, CAB39, NRN1, COL8A1, LTBP1, PBXIP1, DTX3L,
PROS1, WSB1, ZFP81, ZC3H11A, CHMP1B, AKAP12, MXI1, PFKFB3, GALNT2, ZEB1, FAM20C, MRPS21, FBXO32, TSHZ1, WTAP, RPS11, RPL23A, ARHGEF7, DDX6, LMOD1, ANGPT2, PAIP2, BHLHE40, MT1X, MPRIP,
ABL1, TMEM245, PRKG1, GBP2, RPL8, SRSF7, HNRNPC, DPYSL3, EPB41L4A-AS1, FAM162A, PDGFC, ADSS1, RNASE4, BCL6, RPL38, KCTD10, RAB6A, SLC2A3, COL1A2, S100A6, RARS1, CD14, HILPDA, MRPS6, ZBTB4,
LMBRD1, C12orf75, SOD3, ALDOA, TIMP2, SLC39A14, CHMP4B, LIMCH1, PI15, RPS21, RPS16, TMOD1, SH3BGRL, SMAD7, MGP, CHMP3, ARCN1, MCL1, TGFBR3, DYNLL1, HMGB1, TFPI, STK17A, RCAN2, RPL13A,
NAP1L1, RHOA, HLA-C, PSMD4, SELENOH, LMNA, KCNE4, HUWE1, ACTG1, LOC100507165, RILPL2, GBE1, ZCCHC24, GPI, ARF3, EIF1, CHI3L1, IGFBP4, RPL7A, ZCRB1, P4HA2, PPP1R15A, LGALS1, AOPEP, PCYOX1,
PRDM6, MEDAG, ZFP36L1, CCDC3, COL27A1, DDOST, MYH10, DYRK1A, HSPB1, ALDH1A1, H2AC19, TSC22D2, HLA-G, ALDH1A3, CTBP2, ATF4, UGP2, PLAT, PTGIS, SNURF, FILIP1L, PSIP1, LOC388344, LAPTM5, NFIA,
VGLL4, EEF1G, NET1, LRP10, PTP4A2, DARS1, VIM, RBMS1, TOMM7, RPL4, MAP3K20, RSRC2, ARLN, NUPR1, ZNF362, SLC5A3, ANKH, CAPZB, ANP32E, PALLD, ETS2, MAFB, PFKP, NXF1, TENT5A,
GABARAPL2, GSN, LPP, NDUFB8, EEF1A1, CD59, IQGAP1, ANAPC16, NPEPPS, FHL1, GPX3, CALD1, TPM2, AK3, SRGN, CD93, BEX3, RERG, PCBP1, CHD1L, SNHG5, FOS, ENAH, BNIP3, MAP1B,
BAG6, CD63, UBE2E1, SYNPO2, EMP2, CXCR4, TGFBI, ZFAS1, JAG1, TRIR, HNRNPA1P27, CCND2, PDGFRA, SELENOW, SMOC2, EIF5B, TNS1, GULP1, ANKRD37, HLA-E, RPL15, RPS6, CUTA, PMEPA1, CYTH3,
ZNF207, PDGFRB, LOXL2, RPL11, CSRP2, PGF, SERINC3, PLOD2, GOLGA8H, ALDOC, ACTN1, LIMS1, RRAD, PRMT2, DSTN, SFPQ, NDUFA13, SLC40A1, DCHS1, C11orf96, ARRDC3, AKR1B1, COL6A1, PKM, MFAP2,
PKIG, CRTAP, IFITM1, COL4A1, MARCKS, PTMA, SMDT1, HGF, MYLK, OST4, NFKBIA, HEXIM1, VKORC1, LDHA, DDIT4, ID4, SAP30, SLC6A6, ACTB, HNRNPH3, RPS9, TUG1, TPI1, GNAS, FBXO16,
VCAN, ATG14, RORA, HSPA6, BASP1, HLA-B, BGN, HSPB7, TCF4, PLN, GPX1, PPP2R5E, ID2, SULF1, IGF1, WNK1, SAMD4A, MIR1244-2, IGFBP7, TRAK2, NDRG1, SORBS1, SDF4, LHFPL5, MGST2,
DUSP1, HCG_1749005, PTPRO, SPARC, MRC2, RPL32, UBB, RBPMS, HLA-H, DAZAP2, SOX4, TSC22D1, OLFR1102, SGCB, ITPR1, MCAM, APLP2, DLC1, CCDC80, UQCRB, CPE, CCNI, TGFB1, RPL30, SPTBN1,
FGF7P3, EGLN1, COL3A1, SH3BP5, PMP22, PDE3A, SLC30A1, FBN1, CDS2, HNRNPD, FLNA, AKT3, EGR1, GIPC3, RPS3, AQP1, COL6A2, CHMP5, INMT, PPP1CB, NPNT, CST3, SLC41A2, SAP18, SFRP2,
TRIP12, SMIM3, ERRFI1, RPL3, LPAR1, IGFBP5, ERO1A, OSTM1, ALDH2, EIF4B, NOTCH3, ADI1, PLPBP, ITM2B, AEBP1, CACNA2D1, COL14A1, PAM, GADD45B, MYL9, S100A10, SRSF5, PDK3, STAU1, ZBTB20,
ZFAND5, CAPNS1, PDLIM4, ANP32B, TMX3, SOD1, A2M, AKR1C3, SLC16A3, RPS10, MED13, ENO2, PDE5A, ATF3, FAM13A, TGFBR2, CIRBP, HECA, GRN, PUM1, TMEM45A, ERP29, CTSK, SMIM19, YY1AP1,
TGFBR1, DCTN3, GM11818, ESYT2, OSMR, RBM39, IFT43, ANTXR2, KANK1, LAMC1, COXFA4L2, DEPP1, PRKACB, HADHB, INPP5A, RNASET2, COX4I1, GADD45A, COX7C, NFIB, ITGA5, GM266, PTPN2, RPLP0, CLU,
NPC2, TGM2, EFEMP1, IGBP1, EID1, TNFAIP6, PFDN5, CP, COL6A3, HLA-DRB4, SERPINF1, CTBP1, ANXA2, NACA, PDLIM1, NFIX, DUT, RPS14, HTRA1, WASF2, GAPDH, CGGBP1, G0S2, DKK3, PTMAP7,
LOC100507328, HES1, ITGA10, CWC15, TYROBP, NIBAN2, CA9, PCDH7, FNIP2, RPL18, HLA-DRA, CCN5, KDM3A, NBL1, RNF19A, TNS3, C1S, YPEL5, WDR82, MTUS1, EMP1, CRYAB, RIPK4, CEBPD, WWTR1,
ADD3, LGALS3, NFIL3, H2AJ, NARF, DPYSL2, ACTA2, KIAA1755, CALM1, S100A4, PPP1R3C, CAMTA1, MIF, ADH1B, EIF2B2, RP11-298P3.3, PLA2G2A, TSC22D3, AP2M1, VEGFA, LBP, NFE2L1, PNN, ARF1, RPS3A,
ATP5MJ, CSDE1, PLIN2, OIP5-AS1, RNASEK, DDX47, ATRAID, CNN1, LXN, PCMTD1, UBE2I, KMT2E, SERPINH1, HIPK3, SCRG1, HBP1, IGFBP6, CASQ2, SH3PXD2A, DHX36, NUCLEOLIN, ADAMTS8, PGK1, PDLIM3, RGS5,
ZNF292, MFAP4, MMP9, CD99, IST1, TCEAL2, RTL9, AK3L1, PCBP2, FXR1, MDM4, GABARAPL3, GSTM3, RHOB, ST6GAL1, RPS4X, NOP53, HCG_39912, CD81, PTEN, RGS2, HLA-DRB5, YBX3, RPL10, TMEM59,
ADIRF, SERF2, TUBA1B, SYNPO, OSBPL9, HLA-DRB1, JUNB, MUSTN1, CD163, SPP1, FMOD, WAC, RPL27A, KDELR3, LRIG1, ACKR3, HLA-F, B2M, RPL13, B4GALT1, PDK1, FNDC3B, ARHGDIB, SOBP, IFITM2,
TBL1XR1, IFT25, VSIG4, MGAT5, BACE2, DDR2, BTG1, PABPC1, SLC25A6, NOTCH2NLA, ERG, IRAG1, DCN, EPB41L2, PCDHGC3, IFITM3, PGM1, HSPA2, APOD, SLMAP, C1orf122, SPARCL1, CFD, COL5A2, DYNC1LI2,
LRRC17, RPL36, EIF3H, MFGE8, SERINC1, FLOT1, PRELP, SLC38A2, RPS20, P4HA1, RARRES1, PNRC1, DEDD2, LRRFIP1, AKAP13, RPS5

Down-regulated or lower (653):
LILRB1 FANCI TRAF7 ARL8B RAB2A CAPRIN1 NIFK ATP5PB ATP5MK RANBP9 HNRPA3 COX5A B2M MIB1 ARF4 EEF2 YWHAG UGDH KDELR2 PRELID1 TM9SF3 POMP ATP5F1A ADH5 YY1
WASHC4 BOLA3 NPM1 SERPINE2 MTHFD2 RPS27L SOD2 STT3B CALD1 LRRC59 ATP6V1A RPS25 HSPD1 KCMF1 CCT6A FKBP11 LBH MRPL47 ATP5PD CIBAR1 RPL10A SVIL PARK7 RPLP0 IFI16
LOC440354 ANKRD54 NT5E CHORDC1 ANXA2 EEF1B2 PEA15 MMP2 PRRX1 SSR3 TPM1 CCT4 ATP2A2 ACTB CFL1 ATP13A3 C12orf57 EIF4G2 HNRNPAB ATP5F1C RACK1 PAICS MRLC2 EEF1E1 NAMPT
MGST1 ERLEC1 RECQL PPP2CB NAA50 HINT1 NEAT1 TFPI2 RPS27 MRPL3 GLUL NAE1 MT1H YAP1 RPL7 CSTB RPL26 GBP3 SEH1L MRPS18B YBX1 SPRY2 LRRFIP1 SNRPB2 MT-CO1
TMEM50A LANCL1 NUDT5 NORAD LSM4 SLC39A11 SH3KBP1 RND3 EI24 HACD3 CAP1 RPL18AP3 OSTM1 LAMTOR5 ADAMTS1 CREG1 GDI2 RPS8 HNRNPA2B1 RAC1 SNRPF MGLL LYPLA1 ASAH1 HSBP1
FTH1 RNF6 SEPTIN7 CNIH4 PTGES3 HSD11B1 TMBIM6 HNRNPR MMP1 COPB1 GORASP2 SERBP1 BANF1 CAVIN1 TALDO1 PDCD10 PSMA4 ECHDC1 CSNK1A1 SQSTM1 SPCS3 POSTN TUBB MT2A ATP6V0E1
LOC402057 TUBB3 TCEAL9 RAB31 MTDH MYC LAMTOR1 SACS BLVRA EIF3J DDX21 MANF IRAK1 PTDSS1 MMADHC RAD23B PRG4 IFRD1 FERMT2 PHLDA1 BZW2 RPL7A GNB1 DOCK5 ZC3HAV1
EIF5 NPTN CLEC18C SLC25A5 IARS1 PSMA5 ATP5PO NOLC1 CCT8 NUMBL GAPT RAB18 STMP1 TMEM158 TIMM17A LAPTM4A SACM1L COPS5 TMED2 SSBP1 RPS2 AIDA CDR2 NME1 SEC61A1
EIF2S1 RPL6 ITGB1BP1 UAP1 PTGR1 OLA1 MT1E TMED10 IGFBP7 SNRPD2 TOMM5 SNHG6 C11orf58 CNBP RPS9 RPL36AL XRCC6 RFK BCAT1 RPL36A TMEM167A TPRKB JTB CDIPT HNRNPA1P10
ELL2 SLC7A1 CRA TPT1 TMEM126B ENOPH1 PRNP CHCHD3 H2AZ1 CD44 SDHD GGCT HERPUD1 LOC730004 MAPK1 TMEM126A PPIA ITGAV RPSA SHISA5 CCT3 TMA7 GOLGA8A GARS1 RHEB
PLSCR4 SNRPB RPL27 RAB1A SNX3 TUBB2A LDHB DCAF13 TIMP1 YME1L1 KCNMA1 UBC LEPROT SEC13 PDIA3 OAZ1 RPL5 NDUFA12 FTH1P5 PPIB RPLP2 PSMB7 RPL17 LIMA1 RAB10
GTF3A PFN1 RAN LAP3 ATP6V1D HNRNPA3 GLRX NGRN VDAC2 MBD2 FARSB VDAC3 LARP1 HSPH1 DNAJC25-GNG10 LARS1 MT-ND2 WIPI2 EIF3M SET TUSC1 MIR100HG COX7A2 CTSL ARPC2
NEDD8 VDAC1 SRPRB CDV3 BTF3 PLS3 SERPINE1 RER1 TWF1 METTL5 TOMM6 FOXP1 ATP6V0B FTL HSPA9 ACTR3 MGAT4B SEC61G RPS20 NARS1 FBLIM1 PRDX1 GOLT1B GPX8 FLII
MRPL20 EIF3K SEC11C MORF4L2 SNRPG LTBP2 CTPS1 NDUFAB1 MORF4L1 TXNDC17 TTC3 ZNF721 FADS1 RPS12 TRIB1 RPL9 PTBP1 LOC100505937 SLC39A6 RPL35 ZDHHC20 EPRS1 MSMO1 SRSF3 MFF
ANK3 TMEM230 CAPN2 TFRC CMSS1 RPS29 CNN3 UBE2N ERH GTF2H3 SEC31A DDX39A YIPF5 ITGB1 PABPC1 CD59 CCZ1B ASPH TUBB6 SRP9 PCOLCE2 LSS SLC38A1 DCAF6 COX6A1
STEAP1 RPL41 FN1 GSTO1 LOC151579 INHBA CCT2 PSMA3 NCKAP1 SNRPD1 RPS15A RPL7AP12 TOMM22 ATP5F1E KARS1 SNRPA1 GLRX3 DNAJA1 HNRNPDL FNTA PPIL1 HIGD1A EBNA1BP2 MICAL2 HIF1A
HMGB1 MACROH2A1 RPS18 SSR1 PNO1 ZNF706 SPCS1 NDUFS6 TUBB4B LLPH CSE1L PDGFA ABCA1 ATP5MC3 AKR1C1 RPL37A CHML RBIS EEF1A1P9 CTNNB1 G3BP1 CYCS RPS16 KLF6 PRSS23
ELOC DEK SNORA64 ARF6 LUM DSTN NAA20 COLCA1 UQCRQ ANAPC11 TXN PPA1 FAM120A SUMO2 SERINC5 DDAH1 CEP170 CEMIP SPON1 CTSB BLOC1S6 NPC1 EEF1D NFE2L2 SRP14
CALU MT1X ANXA1 YWHAQ FH DPM1 SRP19 LOC541471 TXNDC5 MT-CO2 HNRNPH1 RNF149 RBMS1 CCL2 LAPTM4B PALM2AKAP2 PSMD6 OSTC TM4SF1 RPL19 SNRPE STARD3NL FADS3 RABGGTB IL6
ANXA7 LAMP1 LOC550643 MRPL19 C5orf24 SLIRP C1QBP LOC100288985 RPS13 LSM7 LOC730107 NBPF10 ATP5F1B SEC22B HSP90AB1 PEBP1 RPLP1 SRXN1 TMEM123 TXNL4A DAZAP1 RPL7L1 PRDX4 EIF1AX RPS10
SEC23A C2orf69 GJA1 ACTR2 RPL23A PLPP3 EIF4A1 RPS26 ARL4C NDUFAF2 KLC1 MSN NDUFB9 CDK13 SRSF11 CTTNBP2NL CD164 BCCIP ADAM9 SH3GLB1 TMEM33 MRPS15 RPL21P16 TUBA1B NOL7
TMSB4XP8 NOP58 PDCD6IP YWHAZ PNP SRSF1 IDH1 HSPA8 RRS1 PSMD2 RTN4 OCIAD1 OSBPL8 MT-ATP6 ARL1 GSPT1 HIPK2 AKR1A1 SKIC8 CPT1A DAD1 SAT1 SLC7A11 HMGN4 HSPE1
ITGA2 RPL37 TMED9 AMD1 ANXA2P2 RAB5IF CDH11 SELENOF PDE12 TM2D1 OCIAD2 PDLIM5 HNRNPK ATIC PHACTR1 MYOF PAPOLA NHP2 COXFA4 CCT5 PRKAR2A IER3 NME2 PRRC2C RAD21
TMEM14C PTPN11 MYLK PSMC2 ODC1 RPS3A NEK7 TUBA1A HNRNPC SPCS2 USP45 HNRNPA1 HSP90AA1 CSGALNACT2 ACTG1 ALCAM TRAPPC3 YWHAB COMMD7 CYP51A1 CCT7 CCN1 ITGB5 MALAT1 SEC61B
SFPQ RPL31 CACYBP PTMA PRKAR1A HDGF TMEM70 DSE BDH2 EIF5A TPM4 EIF3CL CCDC73 VMP1 XPO1 NQO1 LOC643300 EEF1A1 RPL14 ELK3 SELENOS GM4787 RTRAF PWP1 WSB2
UBE2D3 PSMG1 CHCHD2 RNF19B ZDHHC2 TSLIG3A BICD2 METTL9 DNAJC1 MGAT2 ANXA5 PRDX6 SCD LASP1 TMEM14B TRAM1 SLC38A2 SMG7 PTP4A1 HAT1 BCAR3 ESD RALA TUBA1C ZFAND6
VDAC1P1 DEGS1 SC5D
